Gene set: CPC006 VCAP 6H-BRD-K12184916-0.63
Species: Homo sapiens
Database: Enrichr library LINCS L1000 Chem Pert
Set type: genes differentially expressed after treatment with a drug or compound
Resource: https://clue.io/

Up-regulated or higher (94):
- ABI2 (abl interactor 2)
- ACAP1 (ArfGAP with coiled-coil, ankyrin repeat and PH domains 1)
- ACSL5 (acyl-CoA synthetase long chain family member 5)
- ADCY3 (adenylate cyclase 3)
- ADCY9 (adenylate cyclase 9)
- AIPL1 (AIP like 1 HSP90 co-chaperone)
- ALG12 (ALG12 alpha-1,6-mannosyltransferase)
- ANK1 (ankyrin 1)
- APIP (APAF1 interacting protein)
- ARHGEF17 (Rho guanine nucleotide exchange factor 17)
- ARMC8 (armadillo repeat containing 8)
- ATAD2 (ATPase family AAA domain containing 2)
- ATP6V0E1 (ATPase H+ transporting V0 subunit e1)
- ATP6V1C1 (ATPase H+ transporting V1 subunit C1)
- AURKB (aurora kinase B)
- BCL6 (BCL6 transcription repressor)
- BMP3 (bone morphogenetic protein 3)
- BTBD7 (BTB domain containing 7)
- BTN3A2 (butyrophilin subfamily 3 member A2)
- C6orf120 (chromosome 6 open reading frame 120)
- CA4 (carbonic anhydrase 4)
- CALU (calumenin)
- CAPN1 (calpain 1)
- CAPN10 (calpain 10)
- CASP6 (caspase 6)
- CBX4 (chromobox 4)
- CCDC33 (coiled-coil domain containing 33)
- CCNA2 (cyclin A2)
- CENPQ (centromere protein Q)
- CLEC4A (C-type lectin domain family 4 member A)
- COL1A2 (collagen type I alpha 2 chain)
- COL8A1 (collagen type VIII alpha 1 chain)
- COPS8 (COP9 signalosome subunit 8)
- COQ8A (coenzyme Q8A)
- COX7A2 (cytochrome c oxidase subunit 7A2)
- COX7B (cytochrome c oxidase subunit 7B)
- CREBBP (CREB binding lysine acetyltransferase)
- CSNK2A1 (casein kinase 2 alpha 1)
- CTTN (cortactin)
- CUL5 (cullin 5)
- CYTH2 (cytohesin 2)
- DCP1A (decapping mRNA 1A)
- DDB2 (damage specific DNA binding protein 2)
- DHRS2 (dehydrogenase/reductase 2)
- DNAJB5 (DnaJ heat shock protein family (Hsp40) member B5)
- DNAJC6 (DnaJ heat shock protein family (Hsp40) member C6)
- DUS1L (dihydrouridine synthase 1 like)
- DUSP7 (dual specificity phosphatase 7)
- DUT (deoxyuridine triphosphatase)
- EBNA1BP2 (EBNA1 binding protein 2)
- EDNRB (endothelin receptor type B)
- EIF1AX (eukaryotic translation initiation factor 1A X-linked)
- ERG28 (ergosterol biosynthesis 28 homolog)
- FN1 (fibronectin 1)
- FOSL2 (FOS like 2, AP-1 transcription factor subunit)
- GAR1 (GAR1 ribonucleoprotein)
- GBE1 (1,4-alpha-glucan branching enzyme 1)
- GJD2 (gap junction protein delta 2)
- GREM2 (gremlin 2, DAN family BMP antagonist)
- GRIK2 (glutamate ionotropic receptor kainate type subunit 2)
- GZMH (granzyme H)
- HCCS (holocytochrome c synthase)
- HCFC2 (host cell factor C2)
- HFE (homeostatic iron regulator)
- HHEX (hematopoietically expressed homeobox)
- HIGD1B (HIG1 hypoxia inducible domain family member 1B)
- HNRNPA3 (heterogeneous nuclear ribonucleoprotein A3)
- HRH3 (histamine receptor H3)
- IVNS1ABP (influenza virus NS1A binding protein)
- LRPAP1 (LDL receptor related protein associated protein 1)
- MAP2K5 (mitogen-activated protein kinase kinase 5)
- NPHP4 (nephrocystin 4)
- NRF1 (nuclear respiratory factor 1)
- NTRK2 (neurotrophic receptor tyrosine kinase 2)
- PKIG (cAMP-dependent protein kinase inhibitor gamma)
- PKP3 (plakophilin 3)
- PSMA2 (proteasome 20S subunit alpha 2)
- PSMB1 (proteasome 20S subunit beta 1)
- PTGDR (prostaglandin D2 receptor)
- SKIC2 (SKI2 subunit of superkiller complex)
- SORBS3 (sorbin and SH3 domain containing 3)
- STXBP1 (syntaxin binding protein 1)
- SUGCT (succinyl-CoA:glutarate-CoA transferase)
- SYNE2 (spectrin repeat containing nuclear envelope protein 2)
- SYP (synaptophysin)
- TCEA2 (transcription elongation factor A2)
- TEP1 (telomerase associated protein 1)
- TLCD3A (TLC domain containing 3A)
- TP53BP1 (tumor protein p53 binding protein 1)
- ZNF821 (zinc finger protein 821)
- ZNF83 (zinc finger protein 83)
- ZSCAN18 (zinc finger and SCAN domain containing 18)
- ZSCAN2 (zinc finger and SCAN domain containing 2)
- ZSCAN5A (zinc finger and SCAN domain containing 5A)

Down-regulated or lower (99):
ADAMTS8, ADGRE3, AGFG1, AGFG2, AIM2, AIP, AKR1B1, ALDOA, ALOX12, ALOX12B, ANKEF1, APMAP, ARHGAP19, ARHGAP33, ARHGAP35, ARHGEF2, ARL1, ARNT, ASMTL, ATP5F1C, ATP8B4, ATXN2L, BAHCC1, BCL2, BCL6,
BDH2, BGN, BZW1, CALU, CCPG1, CEP290, CEP97, CES2, CHI3L1, CHMP6, CHST3, CLDN11, CLEC1B, CNOT4, COL18A1, CPE, CPSF7, CREBL2, CTBS, CTNNA1, DHX29, DICER1, DISC1, DKC1, DRC4,
DSCC1, DYNC1I1, EDA2R, EED, EGFL6, EN1, ERVMER34-1, FKBP4, FOLH1, FOXJ3, FOXO1, FTCD, GABRQ, GFRA3, GIP, GMFB, GNAS, GRM2, GUCY1A2, H2AC6, HLA-DRA, HNRNPAB, HNRNPL, HPX, IKBKE,
IPO7, KCNJ12, KLHL21, L1CAM, L1TD1, LAMA3, LPGAT1, NIPSNAP2, NPC1, PKLR, PLEKHH3, PLXNA1, RFX5, RPS6KA1, RRP8, RXYLT1, SERPINA6, SESN1, SPDL1, SRC, TEDC2, TIMM9, TNIP1, URI1
